# Genes Down-Regulated In Neuro2a Htt25Q-ni Vs Htt72Q-ni Vs Htt72Q-i: Transcriptional Signature 3 PMID28743452

Organism: Homo sapiens
Source: Enrichr library HDSigDB Human 2021
Set type: gene signatures collected for Huntington's disease research
Resource: https://www.hdinhd.org/

Genes (395):
ABLIM1 ACTB AGO4 AIFM1 AKT1 ALB APP ARF6 ARHGAP19 ARHGAP45 ASF1B ATAD2 ATAD5 ATF1 ATM ATN1 ATP5F1B ATR ATXN3 AUP1 AURKB BACH1 BAG6 BARD1 BCAN
BIN1 BLM BRCA1 BRCA2 BRCC3 C1QBP CALCOCO2 CALM2 CALM3 CAND1 CBFA2T3 CBX1 CBX3 CBX4 CBX5 CCDC85B CCNA1 CCNA2 CCND1 CCNE1 CD19 CD9 CDC25A CDC42 CDC5L
CDC6 CDC7 CDCA3 CDH1 CDH2 CDK1 CDK2 CDK6 CDK9 CDKN1A CDKN2A CEBPD CEBPE CHAF1A CHAF1B CHEK1 CHTF18 CHUK CLN3 CLSPN CLU CNR1 COPS2 COPS3 COPS5
COPS6 CREB1 CREBBP CRK CSNK1A1 CSNK2A1 CSNK2A3 CTNNB1 CUL1 CUL2 CUL3 CUL5 CYTH3 DAXX DBF4 DDB1 DHFR DHFR2 DTL DYNLL1 DYNLT2B E2F1 E2F3 E2F4 ECT2
EEF1A1 EEF1A1P5 EGR1 EIF2AK2 EIF6 ELAVL1 ELOB ELOC ENO1 ERG ESPL1 ESR1 EZH2 FANCA FANCC FANCD2 FANCE FBXO5 FBXW11 FIGN FIGNL1 FLNA FMR1 FOXM1 FXR1
FYN FZR1 GBP4 GBP7 GFI1 GINS3 GJA1 GNAI3 GPR22 GRB2 H1-0 H1-2 H1-4 H1-5 H2AC20 H2AX H3-3A H3-5 HASPIN HCFC1 HDAC1 HDAC2 HDAC3 HDAC5 HDAC6
HMMR HNF4A HNRNPA2B1 HOOK2 HRAS HSP90AA1 HSP90AA4P HSP90AB1 HSP90AB3P HSPA1L HSPA4 HSPA9 ID4 IFT54 IKBKB IKBKE IKBKG IL16 ILK INSR IPO4 IQGAP2 IRS2 ITGA1 ITGA4
ITGB1 KAT2A KAT2B KAT5 KDM1A KIF11 KIF18B KIF23 KIF5A KIT KNSTRN L3MBTL1 LARP4 LDHB LIMS1 LMNB1 LRATD2 LRR1 LRRC47 LRRK2 LZTR1 MAB21L2 MAGED1 MAP1B MAP3K5
MAPK1 MAPK3 MAPK6 MAX MBNL1 MBP MCM10 MCM2 MCM3 MCM4 MCM6 MDC1 MEN1 MEPCE MGMT MIS18BP1 MKI67 MMS19 MPHOSPH6 MSH2 MYB MYBL2 NAA38 NCK1 NCOA1
NCOR1 NEDD8 NF1 NLK NONO NPM1 NSL1 NUSAP1 OAS2 ONECUT1 ORC1 ORC2 PABPC4 PAN2 PARP1 PARP14 PBK PCBD1 PCDHAC2 PCLAF PCNA PDGFRB PELO PEX14 PFAS
PHB2 PIGN PIN1 PIP5K1C PLA2G4A PLCE1 PLCG1 PLK1 PLXNA3 PML POC5 POLE POLR2F PPAT PPP2CA PPP2R5A PPP2R5E PRC1 PRDX3 PRIM1 PRKAB1 PRKAR2A PRKCA PRKCB PTPRR
PURA PURB RAC1 RACK1 RAD21 RANBP9 RBBP4 RBBP7 RBX1 RO60 RPA1 RPAP1 RRM1 RRM2 RUNX1 SDC2 SEPHS1 SERBP1 SERPINH1 SET SETDB1 SETSIP SF3B2 SGK1 SGO1
SGO2 SIAH2 SIRT1 SIRT2 SIRT7 SKP1 SKP2 SLC25A10 SMARCA4 SMC2 SMC4 SMC5 SMURF1 SNRNP200 SNX5 SOX2 SP1 SP3 SPAG5 SPTA1 SPTAN1 SRC SRPK1 SRPK2 SRRM2
STAT1 STAU1 SUGT1 SUMO1 SUMO2 SYT6 TAL1 TBK1 TBP TBX2 TBX20 TCF19 TCF3 TEAD1 TFAP2A TFAP2C TFG TIAL1 TIMELESS TIPIN TK1 TLN1 TMEM131L TMOD2 TNFAIP3
TNRC18 TOB1 TONSL TOP1 TOP2A TOP3A TP53 TP53BP1 TRAF6 TRIM21 TRIM24 TRIM28 TRIM37 TRPS1 TSG101 TTN TUBB2A TUBB2B UBB UBC UBD UBE2I UBE3A UIMC1 USHBP1
USP11 USP15 USP21 USP28 USP7 UVRAG VCP VHL WDHD1 XPO1 XRCC5 XRCC6 YAP1 YWHAB YWHAE YWHAQ YWHAZ YY1 ZNF326 ZWILCH

Study: PMID:28743452
